ZBTB5
Homo sapiens, CM4AI KOLF21J CRISPRi Gene Perturbation Atlas, Harmonizome

Up-regulated genes (265):
ABCA13, ABCC12, ACSBG2, ACSM5, ADGRF5, ADRA2A, AKAP17A, ALDH3B1, ALG12, ALX4, ANKRD44, ARHGEF39, ARMCX5-GPRASP2, ASB14, ASIC4, ASMT, AXIN1, BCL2L15, BCL3, BMP3, BTNL8, C11orf97, C17orf78, C1QL3, C1QTNF9B,
C3orf80, C6orf118, CACNG3, CASR, CCDC141, CCDC146, CCDC32, CCL19, CCR6, CCR9, CD34, CENPP, CFAP107, CFB, CHAD, CHODL, CHRNB3, CIMIP5, CLEC14A, CLEC4C, CMTM2, COL15A1, COL20A1, CPHXL2, CPLX4,
CXCL16, CYBRD1, CYP2E1, DAPL1, DCAF4L1, DDI1, DEFB105A, DEFB135, DEPP1, DHRS9, DMPK, DMRT1, DUOXA1, DYTN, ECM1, EDN3, ELL2, ETV3L, EVPLL, EXOC3L1, EXOC3L4, F11, FABP9, FAM13C, FAM240A,
FAM90A26, FAP, FBXO39, FFAR1, FGD2, FGF21, FIGNL2, FITM1, FOLR3, FOXG1, GAD2, GARIN5A, GATA3, GATA4, GBP3, GBX2, GCM1, GDA, GDF7, GIMAP2, GLIPR1L2, GNRHR, GOLGA6B, GPAT2, GPR35,
GPR50, GPR87, GPSM3, GRK7, GYS2, HAPLN2, HAS2, HES2, HES3, HHIPL2, HLA-DQB2, HSD17B13, IGFBP7, IL37, IMPG2, IRF5, IRF8, ISL2, ITGA2B, ITPKA, ITPRID1, IZUMO3, KCNA7, KCNC1, KCND1,
KCNK3, KCNK9, KCNN4, KLRK1, KRT80, LGSN, LOC124901449, LPO, LRRC14B, LRRC32, LRRC55, LST1, LTB, MAEL, MAGEA2, MAS1, MAX, MEIG1, MEP1B, MINK1, MINPP1, MRTO4, MS4A13, MSANTD5, MST1,
MSTO1, MYZAP, NANOS2, NCLN, NDRG1, NEUROD2, NLRP6, NMBR, NPIPA2, NPIPB8, NPR3, NR1I3, NUPR1, NUTM2A, NXPH3, OPTN, OR1L8, OR2AT4, OR52H1, OR7A10, OR8A1, OTOP2, PABPC1L2A, PAX3, PHF21B,
PIGU, PKD2L1, PLA1A, PLA2G2A, POLR1B, POLR2E, PPP1R14C, PPP6R2, PRDM5, PRELP, PRG2, PRG3, PRKAB1, PRRT4, RAB6D, RAET1E, RALGAPA2, RARG, RBP4, RDH5, RHOXF2, RNF10, RNF208, RS1, RSPO1,
RSPO3, RYR2, SCIMP, SCRG1, SDR9C7, SERPINB2, SIL1, SLC2A2, SLC46A3, SLC6A1, SLC9C2, SLITRK6, SMIM31, SMIM35, SMIM9, SMYD1, SOSTDC1, SOWAHA, SPACA5, SPATA33, SPDYE4, SPMIP7, STAP1, SUN3, SYCE3,
TAS2R5, TBATA, TBX15, TBX20, TCAF2, TCHH, TEKTL1, TEX36, TFAP2B, TFEC, TM4SF4, TMA7B, TMEM200A, TNFSF10, TOPAZ1, TPBGL, TPPP3, TRAF6, TRHR, TTC36, TTLL5, TUBA3E, TUBA4B, TUBB1, TUBB8,
TWIST1, UBE2U, UGT1A7, UPF2, USP53, VEGFD, WBP11, WNT16, XAF1, ZAR1L, ZC3H11C, ZNF285, ZNF491, ZNF750, ZSCAN5A
